# CRCGN014_HEPG2_3H:K13

Organism: Homo sapiens
Source: Harmonizome dataset Carcinogenome Chemical Perturbation Carcinogenicity Signatures
Set type: small molecule perturbation
Association: gene-small molecule perturbation associations by differential expression of gene following small molecule perturbation
Measurement: gene expression by L1000 assay

clofibrate 21.73 um perturbation at 3 h in HEPG2 (Carcinogenome)

Increased expression (225):
PPARG CSK INPP4B STAP2 HERC6 CBR3 LOC122526780 COL4A1 KCNK1 SATB1 TIAM1 COL4A2 CEMIP2 IKBKE POLG2 DDX42 PLSCR3 ATP6V1F OXCT1 MAB21L4 NFATC3 BZW2 CYBA SPRR1A ISG15
TRIB3 SCAND1 RDH11 CD1C NAA15 OAS2 IFIT1 GCHFR DDX60 SPRR2B S100A2 MX1 FAM110A FIS1 RAI14 NECAP2 SPRR1B RFC5 GPR87 TMEM40 HOOK2 ISCU RPS6KA1 POMK GATA2
MRPS33 CETN3 SPARC TTBK2 CSTB MYD88 DOLPP1 CD83 UPK3A PABPC3 ADO GNL3 PLCD1 TMEM51 TRAM2 ANXA8L1 TPD52L2 SYNGR3 IL1RAPL1 DYNLL1 NTM COG2 SLC5A6 SF3B2 DDX24
PGM1 HAPLN1 OAS1 RPL36AL PLAT USP21 TDP1 GRN ING3 DONSON RPL39L LARP7 STRADA KRT13 ERCC5 HMGN1 DKK1 LTA4H TRMT112 ALDH7A1 MIS18A RLIM TCERG1 PITPNB ENAH
HOXC11 PEAK1 SLC37A4 TEX10 ANO10 SPRR3 ZNF365 RNPS1 ALOX15 ARL6IP4 LUC7L2 FGFBP1 KCNS1 ADAMTSL4 GJB5 VSTM4 NTF3 DAAM1 FSTL1 H2AZ2 SPINK5 KLHL9 KCNN2 LBHD1 INTS14
CCKBR CRNN RPL35 ARHGEF40 HMGCR PHKA1 MKRN2 SMURF2 CCT8 DENR EPHX3 ICAM1 ADGRF1 ATL2 KIT SS18L1 ZFPM2 WWC2 TBX3 CACNA1D HS3ST2 IFI44L SLC25A2 MAPK10 CANT1
UGGT2 SKIC2 COL15A1 NAB2 NEMF RPL27A IL17RB MOGAT1 ATP5MJ UFL1 GNL2 LRRC47 EDF1 CD5 TRMO LYPD3 GATA4 RPL8 MLYCD THYN1 H2AZ1 TP53 GALNT12 HMGB2 POLR2B
PEX12 PHKA2 CMTM6 ANO1 LY6D TESK2 RNF34 NAA35 TLK2 NEUROD6 ULBP2 ACOX1 CD40LG PEG3 MGST2 CYP1A1 DNAJB14 DENND5B DHRS2 ATXN1 GID8 CAVIN3 GSTZ1 JMJD4 LOC124900388
RAB25 RAB11FIP1 ATP7B IFI30 RPS13 NR1D2 SNAPC1 GFOD1 SPPL2A ARPC2 ACTA2 SDR39U1 IVL SIRT7 ELL3 CCDC59 SCD5 AP1G2 CRELD1 KDM2A RPL34 ZIM2 CFAP298 DYRK3 SLC4A4

Decreased expression (207):
ADI1, TARBP1, CASP7, CD320, DERA, DUSP6, CDC25B, ST6GALNAC2, ZNF586, AZGP1, GTPBP8, SUPV3L1, GRWD1, ITGB1BP1, SYNE2, BRCA1, TCEAL4, RGS2, KIF13B, ITFG1, SUV39H1, RPIA, PAEP, NT5DC2, PRAF2,
TMEM14A, MVP, CRYZ, HOXB5, TMEM131, NFKBIE, BNIP3L, QTRT1, CYB5R5, JAG2, DBF4B, CASP5, ECH1, DNAJA3, FFAR2, IL18RAP, TXNDC9, ZFP36L2, PRMT7, ACLY, FCGR3B, GC, PRCC, MCTP1, TIMM44,
CD300A, DDX10, BLMH, CLU, CLEC16A, CST5, ANO3, DYNLT3, SLAMF7, MED22, RTN2, PCSK1N, PFKFB3, SELENBP1, PRR15L, ATP7A, TOMM22, JADE2, UNC13B, SERPING1, VAMP4, CNNM4, SEZ6L2, CASP1, SCGB2A1,
FIRRM, SRBD1, ELAPOR1, SMG9, GFRA3, RRP9, APOL3, YWHAQ, TMPRSS3, IRF1, COLQ, KDM3B, LSG1, PPOX, SCARA3, INTS9, TSPAN8, LOC124905743, CILK1, GBE1, BMX, CKS1B, NTSR1, FGD1, CXCL14,
KLHL12, ERCC1, SFMBT1, AADAC, PRKCD, SCGB1D2, RUBCNL, RAB8A, APCS, THADA, HSPA2, HSD17B10, LGMN, SIPA1, PARVB, PSME2, PAQR6, EMD, TNRC6B, DEFB1, EXOSC5, CHI3L1, GBA1, CCL7, MGAM,
DEFA4, S100A12, SPRY2, TMEM158, UGT2B4, PMVK, NEFH, AARSD1, CD2AP, BOP1, FPR1, OLAH, AHDC1, CD38, TDRD12, SELL, GRID1, THOP1, FCN1, SOCS3, POLE, GPAA1, TMC5, ADAM17, MED9,
MPZL1, ITGB4, RBM10, BRD4, SGMS1, FLOT1, GNG12, PTPRZ1, STIM1, HOXB2, ZNF239, MBOAT2, IL18, LIPT1, GNAZ, ZBTB7C, IL33, TBC1D8, FGF6, CACNA2D2, APOC3, CHST10, S100A9, TAB1, TDO2,
GNLY, ARHGEF10, CENPB, FAM120C, F3, ARFGEF1, UBE2M, GCLC, METTL4, RNF115, SOCS2, WDR70, PLS3, GPR63, EPPK1, GLCE, OSBP2, HROB, HAX1, TNFRSF1A, ABCA8, FGL1, DCAF10, SCN8A, LINS1,
YBX3, ACOD1, THUMPD2, ARID5A, FOXM1, FHIT, CA6
